Organism: Homo sapiens
Source: Enrichr library RummaGEO DrugPerturbations 2025 (part 2 of 2)
Set type: genes differentially expressed after treatment with a drug or compound
Resource: https://rummageo.com/

Down-regulated or lower, continued:
CEBPA, CISD1, FAM209A, CENPC, YWHAH, BRD1, KRI1, CEP250, NOP58, UBQLN1, PRMT3, DMRTA2, KTN1, VANGL1, FGF14, ALYREF, SLC4A7, NUDC, THEM4, NAA25, LRRC40, NDUFV2, RALGPS2, CLTC, ACER3,
RBBP6, ODR4, ARHGEF10, MEAF6, LMNB1, EIF1AX, C5, CNOT1, RYBP, SCFD2, ARMC1, IPO9, TRMT10C, AFG1L, BRD7, LAS1L, NDUFS5, DIMT1, LDHD, HNRNPR, MYOF, COPS4, NCKAP1, KIAA0586, HIGD1A,
POLE2, FPGT, PUS7L, HMGB1, UTP23, DPEP2, SLBP, VPS37A, GCSH, TRMT11, ITPK1, NETO2, PSME3, RNASEH2A, PM20D2, ATP5MGL, TRNT1, MB21D2, RACGAP1, SMG1, RABL6, EPS8, IGFBP6, TUBGCP4, RFK,
CDCA7, ZNF112, ZC3H8, PRIMPOL, ARL4A, USP45, ARHGAP11B, KIF15, GPALPP1, FBN2, MSH6, TUBA1B, TSLIG3B, RNASE1, UGP2, ZNF124, SET, C17orf75, JPT1, ZNF22, ARID2, PCF11, YTHDC1, RIOK1, TMPRSS4,
TFAP2A, PLGRKT, MIER3, DHX9, HMMR, SMCHD1, CCT6A, FAM120A, CFHR3, RPL7, ATG5, SLIRP, HARS1, HAUS8, HSPA8, MED17, RSU1, NPR2, SF3B3, PBK, H3C7, RTKN2, VARS1, MMADHC, ACTR3,
ZNF430, CNTRL, SRSF7, HNRNPH1, EIF3B, BCCIP, SRPK1, EIF4A3, TSPAN2, XRN2, TPI1, GXYLT2, HSP90AB1, THAP1, TFAP2C, ACOT7, SPA17, APIP, GEMIN5, H2AZ2, BBX, NDC80, TTL, MACROH2A1, CEBPZOS,
TRMU, DENR, RABGGTB, NUP188, VPS72, CHAC2, WDR3, MIB1, EXOSC10, LCORL, PTPN2, GTF2A1, CMC2, UBIAD1, ALX4, ZMYND11, TIMM23, ARF6, SF3B2, SDHB, RBPMS, MTPN, MRPS9, TRABD2A, TOMM70,
CLSPN, DARS1, PRPF3, MRPS18C, TMX2, TBCA, IFRD2, UBE2G2, RPL35, HPSE, RBBP9, MPHOSPH10, RXYLT1, DNAJC2, DDX39B, RNF141, MPHOSPH6, ADSL, TRMT6, RBM10, RBM28, NIPSNAP2, AGPS, NOP16, RMI1,
NTAQ1, USP48, RPL21, PLP2, KIF4A, ORC5, CTPS1, MTA2, CCDC14, PSMD5, HYI, PWP1, UBP1, SF1, KDM1A, NDUFA9, DNTTIP2, BUB1, ANKRD30A, HOMER1, GBP1, THOC7, NOB1, KHSRP, MPHOSPH9,
TMEM128, RBMX, AFAP1, ESCO2, DDX56, BZW2, PITRM1, UBTF, CDCA8, YEATS4, EIF2B3, TIPE1, GNG5, ZNF107, C1QBP, TMEM126A, UTP4, AFG3L2, DNAJC5, ISCA1, NUP153, LOC102724428, NONO, MLH1, GLO1,
ORC4, SHLD2, HNRNPUL2, ZMIZ1, MOCS1, AHSA1, SLC16A10, GTSE1, PRPF39, YWHAQ, AGO3, RRP15, HNRNPK, UHRF2, RBM26, CHEK1, DMRTA1, BRD9, SLC25A15, GGNBP2, RMDN1, FAIM, DDHD1, PAICS, SNRPG,
XKR7, DDX18, TPD52, KPNA3, SON, NOC3L, DARS2, CLOCK, HNRNPUL1, PCM1, ZWINT, EHD4, DDX1, ASCC3, MCM4, ROCK1, SMARCE1, DDAH1, PCDHB11, DKC1, CAMSAP1, APEX1, ZNF260, SNRPD3, FBXO5,
SPIN4, INHBB, TYW3, NDUFA10, SFPQ, RPS8, YWHAG, DNA2, LUC7L3, KIFC1, ADAM9, THAP2, RPS26, PPIA, MED4, UQCRC1, LTV1, SACS, SEPHS1, PDHX, NUF2, CARS2, CCDC88A, WDR76, STMP1,
RAN, BCL7C, VPS45, RBM17, ZNF66, TIGD1, ARTN, BTG3, CCDC137, ARHGAP11A, RPS3A, ZNF100, PPA1, SLFN12, RARRES1, TTC7B, POLH, TUBB, MTRR, FBLN5, TOMM40, UBA3, ALMS1, DR1, PGAM4,
GLIPR2, TRAP1, DDX54, NEK4, TRA2A, MED12, FAM111B, NUDT7, DGCR8, UTP15, KIF11, HSPA4, DLGAP5, PIK3CB, NDUFAF5, MRPL19, MKKS, MCTS1, MRPL35, TRMT13, PRRC2C, ARL3, GEMIN6, KATNA1, PDE7A,
SMIM29, YWHAZ, PRELID1, FAAP100, PTCD3, RPL10A, GTPBP8, EDN1, UBR3, ZNF248, DDX42, DPF1, CAPRIN1, DRC8, RAB14, RPS25, SUCLA2, TRA2B, HNRNPA0, RUMY4, MCM6, NUP107, RPE, CSTF2, VSIR,
EDRF1, KLF10, CYP21A2, SCAF11, TRIM24, ANXA2, CDKN2C, RAB8B, GTPBP4, PRDX1, RP9, MICU2, RPIA, SF3B1, THUMPD3, CCNB1, CTNND1, TAF4, NEDD1, ANP32B, ABCB10, WDR27, NEDD4, IPO5, MKLN1,
FBXO45, PTBP1, SAAL1, KPNA4, COPG2, EMC9, RAP2C, RPF2, CLUH, BCAM, CACNA2D1, VDAC3, CCNJ, AKR1B10, NDUFV3, GPHN, ENC1, MRPL11, PRIM1, MFAP5, PSMC6, MICOS10, ADAMTS1, CDKN3, SMARCD1,
CALM2, MCM8, CEP20, PTPRQ, FUBP1, FASTKD2, NIFK, ZCCHC4, YAE1, LPL, PAWR, MTMR12, SNTB2, RAPGEF6, TPM1, NXPH2, CEP95, TFDP1, RAB27A, CHORDC1, CDC37L1, FOXF2, TTF2, CIP2A, IFT25,
NUP133, MKI67, CCDC47, CUL5, CFAP97, DMTF1, MACIR, CDC27, UBE2C, HEATR3, ALDH3A2, QSER1, WARS2, CHCHD7, PPP1R12A, NDC1, RPL14, DAB2, ZNF367, LRRFIP2, HSPA4L, TAF9B, COX5A, TASOR, PPP4R2,
BRD8, PPP4R1, POLD3, RNGTT, FUS, ZNF655, ARL6IP1, GLMN, SMC3, MAP7D3, CDK5RAP1, HEG1, NDUFA6, RMDN3, NUDT21, ATG3, AMOTL1, DONSON, BPNT2, TMEM270, NHP2, DNM1L, POLK, GOT2, PI4K2B,
RGPD6, SPAG5, MCCC2, MCM3, DEPDC1B, HMGB2, RBM8A, MDH2, SPANXA2, MRPS5, TUBB4B, PSMG2, SLC36A4, CEP78, VPS36, ING3, C11orf58, SYNCRIP, PARK7, GGT5, FAM133B, FAM177A1, ADISSP, SLC25A21, CHD9,
DEPDC1, RAB1A, PPM1G, AFG2B, ZFC3H1, ZFP30, DCAF10, CYP27B1, UBA2, QTRT2, KRR1, SNX18, SSBP1, RPS15, UBE3A, NOM1, OPN3, DESI2, RRS1, MRPL47, SPNS1, HSPH1, NF2, WDR33, TXNRD2,
POTEF, PPIG, RANBP6, EIF4A2, NUCKS1, ATP5F1C, ARHGEF26, TTC27, SNX24, SELENOT, GNAI3, DSCC1, AJUBA, SAFB2, COX7A2, DDX46, RAI1, SLC25A3, LARP4, PSMD2, MRPS30, TAF15, UXS1, FAF1, PEAR1,
HCFC2, GCFC2, CCDC18, PRELID2, SNAPC1, IARS2, NRF1, NHLRC2, KPNA2, NAA15, CAP1, BRCC3, PSMA1, GPR39, CKAP2L, SAXO6, MYO19, BRIX1, KNSTRN, MRE11, DUS2, RBM14-RBM4, ZDHHC20, TRIM26, ITGB1BP1,
PSMD6, CDC20, PHF19, ZNF37A, UBA6, ACSL3, BRI3BP, KCTD9, DBF4, SAPCD2, SUCLG2, NAA35, STX2, TDRD3, RPS2, SEH1L, KHDRBS1, ILKAP, C5orf24, EFEMP1, ASB4, PSMD14, ZNF649, SEC24B, ROCK2,
SACK1B, GAS2L3, APPL1, RARA, ZBTB33, CUL1, RANBP1, PFN1, CRLS1, HTATSF1, ANLN, RPS6KB1, MEIS2, GTF2H3, TSEN15, IL12RB2, MTDH, CHD1L, ATL3, PYDC1, MYCBP, FANCM, IBTK, RPLP2, RHOA,
ZNF699, SLC30A9, SAFB, CHML, METTL5, PBRM1, SCOC, THOP1, ERCC2, IFT81, TCP1, GNL2, CSDE1, MTIF2, ACADM, MAPKAPK5, TCOF1, ATP5MG, FKBP3, ZNG1A, TXN2, ANKRD65, TFAM, RUMY2, PRMT5,
DDX3X, USP47, WRN, AEN, CEP57L1, MCM10, CAND1, NUDT19, TRDMT1, GLRX3, SRRT, DDX39A, MCUB, GLRB, MCM7, PTN, ZCCHC10, CDC16, STRN3, PHF6, LSM4, TAF1D, TMEM237, TAGLN2, COPS2,
PMFBP1, SLC39A10, HSF2BP, MYH9, TRIM36, ZEB2, CPSF6, MRPL51, KLHL42, PDGFC, TPR, HAUS3, BCLAF1, PIP5K1A, CCAR1, RPF1, EOGT, SRP9, HNRNPF, CCNYL1, TSR1, PIGW, ZC3H14, SRSF3, SLC25A24,
MARCKS, MRPL24, PPIL1, EIF4A1, ATAD2, TRPC3, SRSF1, USP12, CAPN2, ERI2, PTPN12, CCDC25, ZNF569, SERTAD4, PHF20, HEATR1, RBIS, LIMCH1, MEMO1, PDE12, MTHFD1, PSMD10, POLR3K, TIAL1, CYRIB,
TRIP13, RPL32, SVEP1, DHFR, SENP6, PRKAG2, CFDP1, ENO1, RRM2, FNBP1L, PRPF8, MRAS, CAB39, FERMT2, RPL12, USP21, ATP5PB, IMMT, TTC19, L2HGDH, OSGIN2, ZNF525, AHCTF1, ENAH, PHF10,
NSA2, UTP6, WDR1, ZNF518A, U2AF1, IPO7, GINS2, DIS3L, CDK6, TUBA1C, PDGFB, RPAP2, RBM34, ICE2, DYNLL1, RABEPK, KATNBL1, SMC4, DAPK1, WTAP, SMC1A, TIMM9, WNK1, RWDD1, IMPDH2,
RBM7, YBX1, BOLA2-SMG1P6, PLEKHA5, NME2, RNF138, EWSR1, DCPS, CCNT2, PRSS23, ZNF136, HNRNPCL1, SMC5, LSM2, NUDCD1, FSCN1, HMGN2, GXYLT1, B3GALNT1, KNL1, COX7B, UBAC1, USPL1, CYCS, SLC7A6,
NUDCD2, EIF4E, HNMT, ZRANB2, BARD1, LEO1, BBS10, CSE1L, RUVBL1, LMNB2, PDHA1, AHI1, ADSS2, SMC1B, CKAP5, ATP5PO, VAPA, SERPINA2, SUZ12, MRS2, HELLS, PPP4R3A, EFCAB11, SNW1, EIF4G2,
WWC2, MED27, CDC123, TIPRL, ZNF594, MRPL40, CLASP2, SIRT1, CUL4A, SUPT16H, MTTP, ZNF273, EIF4G1, PRPF40A, DPY19L1, NLN, CUL4B, SENP7, COQ3, ZNF776, ADAMTS6, LAMB1, RBBP7, NPM1, RBM25,
HNRNPA1, PPP4R3B, HDAC2, BMS1, PRKRA, SRP72, THRAP3, ZNF721, WDR70, ZBED4, UBE2S, SGO2, POLR1A, NEK6, OSGEP, ZNF300, COPS6, GALNT15, JAG2, PRPF38B, MOB4, PITPNB, DROSHA, PLK1, BIRC5,
CHAMP1, MRPS23, PABPC4, ANGEL2, MRPL3, TARDBP, DCUN1D5, SUMO2, NFYB, PPP3CB, CDV3, CALM3, CMC1, RPUSD4, GULP1, FAM76B, ZNF639, RCAN2, PRIM2, COX18, ITPR2, SEPTIN7, FARSB, THOC2, RPL39,
PMEPA1, MARCHF7, NUP50, ETAA1, ZFHX4, LYPLA1, RFX3, LIMA1, PPIP5K2, NMU, RCOR1, LARS2, TMEM14B, TMEM168, AASS, BLTP3B, COMMD8, REPS1, FERRY3, RB1, DDX27, SMURF2, ZNF440, RUMY1, TDP1,
EEFSEC, STIP1, PCCB, RAD51AP1, VKORC1L1, TXNDC17, HSPE1, DOCK7, RXFP1, ELAVL1, MIOS, VEZF1, AKIRIN2, NOLC1, PRP4K, PTTG1IP, SEMA3A, PPTC7, TRAM2, RBM27, RBBP8, SORD, DDX50, MRPL32, AQR,
NOL7, COMMD10, PSPC1, ERI1, HSD17B10, MRPL1, PAK1IP1, SMC6, PRPS1L1, NOP56, ZNG1B, SNX5, FAM199X, DHX15, ZNF551, G3BP1, MAPK1IP1L, TIMM21, ECPAS, MTERF3, UXT, NUBPL, ARMC8, DHODH, LYPD1,
NSD2, ZNF254, SERBP1, GFM1, PNN, PRC1, CPSF3, PMPCB, TATDN1, RAB28, ILF3, MAPDA, HSP90AA1, CEP85, RAD21, ICE1, TAF7, HNRNPLL, COA1, PAFAH1B1, NAP1L4, TMPO, MRPL39, ICMT, GTF2F2,
USP7, SRSF4, HNRNPA3, ZNF675, HNRNPU, CAMK4, MALSU1, EEF1B2, ASH2L, CPAP, NRAS, TXNL4A, RNASE7, RAD23B, PRKAR2A, MSL2, PRDX3, MTMR9, LACTB, OBI1, SF3A3, NCKAP5, RPS7, TRUB1, ARHGEF16,
PRELID3B, CCDC169, DCLRE1A, TXNDC9, GRWD1, HPRT1, TONSL, NSUN2, CCT7, ZC3H13, LEPROT, ZNF714, SARNP, MAP2K4, DNAJC7, PRPF38A, MSH2, LLPH, FNTA, RPL41, C2orf69, NUP98, FASTKD3, PSMC3, SLIT2,
DNAJC6, EIF3A, RNASE3, CDKN2D, TBPL1, CCDC54, LUC7L, ODF2, AKAP7, MCL1, ZNF326, FBXO21, AMOTL2, RAB10, YWHAE, VTA1, TFCP2, RBM45, MYL12A, SNAPC3, NFIB, LBR, SSB, WDR5, CNN3,
ANKRD18A, PPP3CA, E2F8, NUP54, ST3GAL5, RNPS1, NEMF, ARSJ, TOP2A, ZC3H15, ACBD7, SMARCA5, KIF2A, SLC25A43, DAZAP1, AATF, GNPAT, PIBF1, OXCT1, NCBP2, KIF22, UPF3A, VPS29, RRP8, AURKA,
SH3GLB1, PALS1, LRIF1, COQ2, ZNF480, PABPN1, ANP32E, FANCL, PIK3R3, ANXA5, KANSL1, PTAR1, TYMS, WDFY3, CCDC50, SNRPD2, ZNF682, HNRNPC, ARGLU1, GNPDA1, CDCA4, ARL6IP6, CAGE1, CBX1, FLNA,
HECTD1, EIF2S1, DOP1A, PSMG1, GRPEL1, GHRL, UCHL5, RO60, CDC73, MAPRE1, POLA1, NUDT16, FER, RPL5, SBDS, NT5C3A, DLST, UTP20, RPL7L1, SNRPA1, SETD9, CDH13, GDI2, LZIC, FDX1,
RBFOX2, USP14, MTMR6, ESD, EXOSC2, UBR7, HNRNPM, TMA16, ARHGAP19, COX20, TRIM28, CCN2, AK1, RHEB, GMFB, SRRM1, PHF20L1, CCDC180, VDAC2, MATR3, MRPS31, PIF1, GTF3A, CHD1, TUBGCP5,
USP24, PAXIP1, SNRPA, NDUFAF4, TNS3, OTUD6B, LMNA, ZBTB35, TP53I3, THOC1, DDX6, USP1, NIPSNAP3A, HAUS1, FUNDC2, BOLA3, PPP1CC, PTMA, CDC23, LOC102724023, NDUFS6, ZMYM1, RDX, RWDD4, RECK,
ANKRD37, SRRD, ELOC, URB2, IFT122, CCT2, WDR35, ANKRD52, SSRP1, DCAF16, POLD2, PDZRN4, COMMD3-BMI1, ZNHIT6, HIF1A, FAM204A, USP39, TUFM, CEP55, PTDSS1, PPP2R2D, CAPZA2, RUMY3, ITCH, TERF1,
FRG1, GNPDA2, TLN1, DNAJC8, UBE2K, RAB8A, CERS2, TLK2, ANKRD54, FIP1L1, LARP1B, ATP5MC3, LRRC71, PHB2, MZT1, CNBP, PYGL, TOP2B, NCAPG, PIGU, SUCLG1, ITSN1, PHF14, RBM3, ABCE1,
RNASEH2B, CWC15, RCC1, PSMA7, TIMM17A, MYL6, PGK1, GRID1, PSMD12, HDGF, PDCD2, LONP2, YY2, PRNP, NVL, IMPACT, PHAX, HNRNPL, MTCH2, RPL38, FASTKD1, HAUS2, RSRC2, API5, STMN1,
CCDC86, SKA1, MICU3, RAB18, POLR3F, RIOX2, NDUFB4, ADAT2, PNPT1, SRFBP1, DCK, FLNB, UPF3B, SMU1, TRMT1L, DCTN3, EXOG, PUM3, PCNA, UQCRFS1, HNRNPDL, MXD3, RPS24, PRMT6, XPO1,
TUBB6, NUP205, TBCD, SMARCA4, WRAP53, SFXN1, SMIM15, VDAC1, TBC1D5, UFL1, CIBAR1, CCNF, UTP18, FKBP4, CS, ABCB1, NAE1, CTNNAL1, BTN3A3, PDSS1, VCL, FBL, SUB1, KIF5C, KPNB1,
RBM12, HNRNPH3, ARPP19, DNMT1, ZC3H12B, KIF18B, MAT2A, ATXN10, U2AF2, MOB1A, CHD7, FAM13B, MCM5, LONP1, SLC22A16, G2E3, CAND2, NAA16, CEBPG, RBFA, COL18A1, ESPL1, ZW10, LANCL2, CCT8,
PPIF, TIMCC, STARD7, CEP192, DDX47, PSIP1, DNAJC15, MTF2, CNOT7, RPS27A, DCXR, CCNB2, TOP1, TOMM20, POLR1F, MRPL21, CAPZA1, DIS3, EPB41L2, PDLIM1, LGALS1, VBP1, BBIP1, RNASEH1, ALDH1B1,
SLC25A5, MSRB3, ACTG1, THAP12, HNRNPD, GNL3, FAM216A, HEMK2, ZFR, XRCC6, STK38, BLOC1S2, PNISR, CDCA3, LUC7L2, CCL2, XRCC5, SNRPB2, MRPL9, NAV2, GOLM1, COPS3, PDCL3, LIMS1, CNN2,
ANXA1, PPP2CA, CCDC85C, TIPIN, SRF, GAPDH, MYBL1, GRSF1, TMX3, NUP37, NKAIN4, PUS7, PRPF19, FSBP, TMEM64, VMA21, ZNF778, TXNL1, ATP5F1B, UBE2I, CYP3A43, ABL1, DTD2, UBE3C, H2AX,
PTPN1, TMEM45A, MPG, TP53RK, GOLGA7, GUF1, METTL3, SRI, GGCT, NOP14, ANAPC4, TMED5, COX16, ZNF180, UBE2D2, PSMB6, HSPD1, DUT, UHRF1, ERC2, DYNLT2B, PPM1B, TAF5, MAGOHB, SUGT1,
IMPDH1, NAT10, ACTL6A, LDLR, TEDDM1, PTP4A2, ARPC5, CCNA2, RBMS2, HLTF, RPL22L1, DCAF13, CRYZL1, PRKDC, EXOSC9, ARFIP1, BAZ1B, EZR, TRIT1, TRAPPC11, HADH, IAH1, TCERG1, IL7R, GPSM2,
KLHL23, LY6G6C, DDX59, CDYL2, PRKACB, TPM4, KIF20A, CHCHD3, DHX29, QNG1, DZIP3, CERKL, GPATCH4, LRPPRC, UBE2L3, FGFR1OP2, GSPT1, FTSJ1, MRPL46, DYNC1I2, CDK7, FRMD3, DHTKD1, CRY1, MBNL1,
AKIP1, SACK1D, PKN3, PIMREG, OLA1, FAR1, MAK16, KIF23, PDS5B, ILF2, ENOPH1, PTTG1, PCBD2, CEP43, SLC38A4, TIA1, SLC25A19, HNRNPAB, PAFAH1B2, HMGB3, MDN1, CCT5, TENT4A, VCP, SRSF10,
CCT4, ATP23, EBNA1BP2, TSNAX, PHB1, PARP1, SRSF2, EIF4H, TACC3, CKS2, AKAP9, ELL2, UNG, ATAD2B, MRPL15, CENPE, HDGFL3, MRPS22, KGD4, FUNDC1, NACA, RBAK-RBAKDN, CCT3, CHUK, MORC4,
ZNF83, CALM1, POLR1E, DNAJC9, WDCP, PIGN, DICER1, PRKAA1, KDELR2, MCU, EIF2B5, TRMT44, EXOC6, ZNF718, OSBPL5, TUBG1, DNAJA2, EMC8, NOL11, SNRPF, EZH2, GLS2, PA2G4, SOX11, METAP2,
PRMT1, PRKCH, FHIP2A, ZNF507, DIAPH1

Set: GSE111247 2 V 7 TEMOZOLOMIDE HUMAN
Study: GSE111247
